Gene set: Top 20 Endothelial Cell-Enriched Genes PMID26060301
Species: Homo sapiens
Database: Enrichr library HDSigDB Human 2021
Study: PMID:26060301
Set type: gene signatures collected for Huntington's disease research
Resource: https://www.hdinhd.org/

Genes (24):
EDN3 IFI27 ITIH5 ANXA1 CAVIN1 TBX3 PEAR1 FOXC1 CEBPD IFI27L1 IL6 IFITM3 ESAM TGM2 GNG11 ADGRF5 IFI27L2 CAVIN2 TM4SF1 ICAM1 IFITM1 APOLD1 MSX1 ITGA1
